Organism: Homo sapiens
Source: Harmonizome dataset Carcinogenome Chemical Perturbation Carcinogenicity Signatures
Set type: small molecule perturbation
Association: gene-small molecule perturbation associations by differential expression of gene following small molecule perturbation
Measurement: gene expression by L1000 assay

Increased expression (12):
- ABHD6 (abhydrolase domain containing 6, acylglycerol lipase)
- COQ8A (coenzyme Q8A)
- EVL (Enah/Vasp-like)
- ADO (2-aminoethanethiol dioxygenase)
- SNX11 (sorting nexin 11)
- NUDCD3 (NudC domain containing 3)
- NKX2-2 (NK2 homeobox 2)
- JAKMIP2 (janus kinase and microtubule interacting protein 2)
- HSPB2 (heat shock protein family B (small) member 2)
- COLGALT2 (collagen beta(1-O)galactosyltransferase 2)
- ZNRF2 (zinc and ring finger 2)
- APLNR (apelin receptor)

Decreased expression (5):
S100P, RPS4Y1, GFPT1, CEBPZ, DNAJA3

Gene set: CRCGN015_HEPG2_48H:J03
hydrazobenzene 11.33 um perturbation at 48 h in HEPG2 (Carcinogenome)
